Organism: Homo sapiens
Source: Enrichr library LINCS L1000 Chem Pert
Set type: genes differentially expressed after treatment with a drug or compound
Resource: https://clue.io/

Up-regulated or higher (48):
- AXL (AXL receptor tyrosine kinase)
- CCN1 (cellular communication network factor 1)
- CD55 (CD55 molecule (Cromer blood group))
- CLIC3 (CLIC family member 3)
- CNOT4 (CCR4-NOT transcription complex subunit 4)
- CRIM1 (cysteine rich transmembrane BMP regulator 1)
- CTSL (cathepsin L)
- DDX10 (DEAD-box helicase 10)
- DIO2 (iodothyronine deiodinase 2)
- ELANE (elastase, neutrophil expressed)
- ENPP1 (ectonucleotide pyrophosphatase/phosphodiesterase 1)
- EPB41L2 (erythrocyte membrane protein band 4.1 like 2)
- FGF13 (fibroblast growth factor 13)
- FHL2 (four and a half LIM domains 2)
- FOSL1 (FOS like 1, AP-1 transcription factor subunit)
- GABBR2 (gamma-aminobutyric acid type B receptor subunit 2)
- GADD45B (growth arrest and DNA damage inducible beta)
- GOLM1 (golgi membrane protein 1)
- HOPX (HOP homeobox)
- IGHM (immunoglobulin heavy constant mu)
- IRS1 (insulin receptor substrate 1)
- KCNK1 (potassium two pore domain channel subfamily K member 1)
- LAMA3 (laminin subunit alpha 3)
- LDLR (low density lipoprotein receptor)
- LRRFIP1 (LRR binding FLII interacting protein 1)
- MACF1 (microtubule actin crosslinking factor 1)
- MALT1 (MALT1 paracaspase)
- MATN2 (matrilin 2)
- MEF2C (myocyte enhancer factor 2C)
- MT1E (metallothionein 1E)
- NPC1 (NPC intracellular cholesterol transporter 1)
- PAWR (pro-apoptotic WT1 regulator)
- PDLIM5 (PDZ and LIM domain 5)
- PFKP (phosphofructokinase, platelet)
- PHLDA1 (pleckstrin homology like domain family A member 1)
- PITRM1 (pitrilysin metallopeptidase 1)
- PLAC8 (placenta associated 8)
- RBP1 (retinol binding protein 1)
- SEC14L1 (SEC14 like lipid binding 1)
- SLC47A1 (solute carrier family 47 member 1)
- SNHG14 (small nucleolar RNA host gene 14)
- SPRR2B (small proline rich protein 2B)
- ST6GALNAC2 (ST6 N-acetylgalactosaminide alpha-2,6-sialyltransferase 2)
- TFF1 (trefoil factor 1)
- THBS1 (thrombospondin 1)
- TNNT1 (troponin T1, slow skeletal type)
- TUBA1A (tubulin alpha 1a)
- TUBB2A (tubulin beta 2A class IIa)

Down-regulated or lower (72):
FN1 RAD51AP1 FCGBP AOC1 GGT1 CDK1 HILPDA HSPA1A DDC ZWINT MELK COPS7A TOP2A TCN1 DENND2D CSTA DTL SPINK1 CAMK2N1 KRT19 EFNB2 GATA3 AQP3 TYMS AKR1C2
CHEK1 HSPA6 HES1 JAG1 AKAP1 GPX2 RGS2 PCNA ADGRE5 TM4SF1 PLIN2 LTF CLTA FABP7 PLBD1 KCNJ2 MANSC1 ARHGAP1 CD24 SELENOP FXYD2 RNMT AKR1C3 RNASE4 CXCL10
SLC2A3 AKR1B10 TCIM UBE2A SOX9 TSPAN8 TOMM70 WEE1 CD58 SHB IFITM1 ADD3 KLF5 DUSP6 FABP5 RRM2 VCAM1 HOXA10 ATP1B1 TNFAIP6 ENO2 CA12

Gene set: LJP009 HT29 24H-sunitinib-10
